Organism: Homo sapiens
Source: Enrichr library LINCS L1000 Chem Pert
Set type: genes differentially expressed after treatment with a drug or compound
Resource: https://clue.io/

Up-regulated or higher (44):
- ABLIM1 (actin binding LIM protein 1)
- AHNAK (AHNAK nucleoprotein)
- AKR1C1 (aldo-keto reductase family 1 member C1)
- AKR1C2 (aldo-keto reductase family 1 member C2)
- AKR1C3 (aldo-keto reductase family 1 member C3)
- ALDH1A1 (aldehyde dehydrogenase 1 family member A1)
- ASS1 (argininosuccinate synthase 1)
- CA12 (carbonic anhydrase 12)
- CNN3 (calponin 3)
- CSRP2 (cysteine and glycine rich protein 2)
- DDX3Y (DEAD-box helicase 3 Y-linked)
- DNAJB2 (DnaJ heat shock protein family (Hsp40) member B2)
- EIF1AY (eukaryotic translation initiation factor 1A Y-linked)
- FGFR3 (fibroblast growth factor receptor 3)
- FHL1 (four and a half LIM domains 1)
- GJA1 (gap junction protein alpha 1)
- GSTA1 (glutathione S-transferase alpha 1)
- H2BC12 (H2B clustered histone 12)
- HMGCS2 (3-hydroxy-3-methylglutaryl-CoA synthase 2)
- ID2 (inhibitor of DNA binding 2)
- ID3 (inhibitor of DNA binding 3)
- IGF1R (insulin like growth factor 1 receptor)
- IGFBP5 (insulin like growth factor binding protein 5)
- KDM5D (lysine demethylase 5D)
- MTSS1 (MTSS I-BAR domain containing 1)
- PIP5K1B (phosphatidylinositol-4-phosphate 5-kinase type 1 beta)
- PIR (pirin)
- PPP1R3C (protein phosphatase 1 regulatory subunit 3C)
- RGS2 (regulator of G protein signaling 2)
- RPS4Y1 (ribosomal protein S4 Y-linked 1)
- S100P (S100 calcium binding protein P)
- SATB1 (SATB homeobox 1)
- SERPINA3 (serpin family A member 3)
- SLC26A2 (solute carrier family 26 member 2)
- SOD2 (superoxide dismutase 2)
- SOX4 (SRY-box transcription factor 4)
- SPINK1 (serine peptidase inhibitor Kazal type 1)
- TLE1 (TLE family member 1, transcriptional corepressor)
- TMT1A (thiol methyltransferase 1A)
- TPSAB1 (tryptase alpha/beta 1)
- TPSB2 (tryptase beta 2)
- TSC22D3 (TSC22 domain family member 3)
- VAV3 (vav guanine nucleotide exchange factor 3)
- WFS1 (wolframin ER transmembrane glycoprotein)

Down-regulated or lower (51):
- ALDH1A3 (aldehyde dehydrogenase 1 family member A3)
- AMIGO2 (adhesion molecule with Ig like domain 2)
- AREG (amphiregulin)
- ARL4C (ARF like GTPase 4C)
- AUTS2 (activator of transcription and developmental regulator AUTS2)
- CASP4 (caspase 4)
- CCN1 (cellular communication network factor 1)
- CPB1 (carboxypeptidase B1)
- CSNK1E (casein kinase 1 epsilon)
- DUSP4 (dual specificity phosphatase 4)
- DUSP5 (dual specificity phosphatase 5)
- DUSP6 (dual specificity phosphatase 6)
- EGR1 (early growth response 1)
- EGR2 (early growth response 2)
- EGR3 (early growth response 3)
- EREG (epiregulin)
- FOSL1 (FOS like 1, AP-1 transcription factor subunit)
- GPR183 (G protein-coupled receptor 183)
- HBEGF (heparin binding EGF like growth factor)
- HLA-DQA1 (major histocompatibility complex, class II, DQ alpha 1)
- HMGA2 (high mobility group AT-hook 2)
- HNMT (histamine N-methyltransferase)
- IER2 (immediate early response 2)
- IER3 (immediate early response 3)
- LIF (LIF interleukin 6 family cytokine)
- LY96 (lymphocyte antigen 96)
- MAFF (MAF bZIP transcription factor F)
- MET (MET proto-oncogene, receptor tyrosine kinase)
- MYC (MYC proto-oncogene, bHLH transcription factor)
- MYLK (myosin light chain kinase)
- NR2F1 (nuclear receptor subfamily 2 group F member 1)
- NRP1 (neuropilin 1)
- PDP1 (pyruvate dehydrogenase phosphatase catalytic subunit 1)
- PHLDA1 (pleckstrin homology like domain family A member 1)
- PHLDA2 (pleckstrin homology like domain family A member 2)
- PLAT (plasminogen activator, tissue type)
- PLAUR (plasminogen activator, urokinase receptor)
- PTHLH (parathyroid hormone like hormone)
- SC5D (sterol-C5-desaturase)
- SFRP1 (secreted frizzled related protein 1)
- SFTPA2 (surfactant protein A2)
- SFTPB (surfactant protein B)
- SNX10 (sorting nexin 10)
- SPRED2 (sprouty related EVH1 domain containing 2)
- SPRY2 (sprouty RTK signaling antagonist 2)
- SPRY4 (sprouty RTK signaling antagonist 4)
- STX1A (syntaxin 1A)
- THBD (thrombomodulin)
- TM4SF1 (transmembrane 4 L six family member 1)
- XIST (X inactive specific transcript)
- ZFP36L1 (ZFP36 like 1 zinc finger CCCH-type)

Gene set: LJP005 MCF10A 3H-PD-184352-0.37
